Organism: Homo sapiens
Source: PTMsigDB
Category: sites that change under a drug in P100 assays

Proteins with sites that go up (246):
- ABCC1: S930 up
- ACAP2: S521 up
- ACLY: S455 up
- ADD3: S681 up
- AHDC1: S846 up; S849 up
- AJUBA: S263 up
- AKAP13: S1565 up
- AKIRIN2 (akirin 2): S21 up
- ALS2: S1335 up
- AMPD2: S168 up
- ANLN: S323 up
- ARHGAP23: S423 up
- ARHGAP24: S464 up
- ARHGAP35: S1179 up
- ARHGEF10: S379 up
- ARK2N: S145 up
- ASAP3: S286 up
- ASF1B: S198 up
- ATXN2L: S339 up; S406 up
- BAG3: S173 up; T406 up; S289 up
- BBX: S243 up
- BIN1: S331 up
- CACTIN: S73 up
- CAMSAP2: T1004 up
- CAP1: S308 up
- CASKIN2: S858 up
- CAST (calpastatin): S364 up; S34 up
- CCDC8: S142 up
- CDC42BPB: S1690 up
- CDK2: Y15 up
- CDK3: Y15 up
- CDYL: S149 up
- CEP135: S439 up
- CEP170B: S492 up
- CKAP4: S17 up
- CLASRP: S294 up
- CLK2: S142 up
- CNOT12: S1652 up; S1545 up
- CSNK1D (casein kinase 1 delta): S331 up
- CTNNB1: S552 up
- CTPS1: S562 up
- CTTN: T401 up
- DCAF1: S1000 up
- DCP1A: S353 up
- DDX46: S804 up
- DENR: S73 up
- DHX8: S460 up
- DMXL2: S1857 up
- DNAJC5: S10 up
- DPF2: S142 up
- DPYSL2: S522 up; T509 up
- DSN1: S81 up
- DSTN: S3 up
- DTNA: S662 up
- EBAG9: S36 up
- EDC3 (enhancer of mRNA decapping 3): S161 up
- EDC4: S844 up; S729 up
- EHMT2: S197 up
- EIF3F: S258 up
- EIF4ENIF1: S587 up
- EMD: S171 up
- ENSA: S83 up
- ERBIN: S857 up
- FDX1: S63 up
- FOXN3: S448 up
- FRMD4A (FERM domain containing 4A): S604 up
- FXR2: T411 up
- GART: S796 up
- GEMIN7: T3 up
- GFPT1: S261 up
- GIPC1 (GIPC PDZ domain containing family member 1): S232 up
- GLI2: S970 up
- GON4L: S1255 up
- GPRIN1: S850 up
- GRB10 (growth factor receptor bound protein 10): S476 up
- GTF2F1: T389 up
- GTF2I: S668 up
- H1-10: S31 up
- HMGA1: S44 up
- HMGB1 (high mobility group box 1): S100 up
- HMGCS1: S495 up
- HNRNPAB: S255 up
- HNRNPK (heterogeneous nuclear ribonucleoprotein K): S284 up
- HNRNPU: S26 up; S4 up
- HP1BP3: T51 up
- HSF1: S303 up
- HSPB1: S78 up; S82 up
- IBTK (inhibitor of Bruton tyrosine kinase): S1045 up
- IGF2BP2: S164 up
- IGF2R: S2484 up
- INF2 (inverted formin 2): S359 up
- ITGB4: S1515 up; S1474 up
- JPT1: S87 up
- KAT7: T88 up
- KHDRBS1: S20 up
- KHSRP: S480 up
- KIAA0232: S1103 up
- KIAA1217: S357 up
- KLC4: S554 up
- KSR1: S331 up
- LATS1: S613 up
- LDB1: S302 up
- LEMD2: S499 up
- LIG3: S210 up
- LIMCH1 (LIM and calponin homology domains 1): S231 up
- LIN54 (lin-54 DREAM MuvB core complex component): S310 up
- LMNA: S277 up; S392 up
- LRRC41: S276 up
- LUC7L2: T17 up; S347 up
- MAP1S: S731 up
- MAP3K11: S524 up
- MAP7: S202 up
- MAP7D1: S399 up
- MARCKSL1 (MARCKS like 1): S36 up
- MARK3: S419 up
- MCM2: S13 up
- MCM3: S728 up
- MCM7: S365 up
- MDC1: S168 up
- MED26: S535 up
- MEPCE: S60 up
- MICAL3: S1310 up
- MISP: S394 up
- MLLT1: S292 up
- MTUS1: S1245 up
- MVB12A: S202 up
- MYL6: S57 up
- NAB2: S479 up
- NAP1L1 (nucleosome assembly protein 1 like 1): S69 up
- NCKAP5: S1156 up
- NCOA2: S565 up
- NCOR1: S2184 up
- NCOR2 (nuclear receptor corepressor 2): S67 up
- NEFM: S672 up
- NHSL3: S862 up
- NKTR: S379 up
- NOC2L (NOC2 like nucleolar associated transcriptional repressor): S56 up; S672 up; S673 up
- NOL9: S487 up
- NR4A1: S351 up
- NUP107: S86 up; T46 up
- NUP93: T766 up
- PABIR1: S147 up
- PABIR2: S119 up
- PALM: T145 up
- PARP4: S1722 up
- PARVB: S7 up
- PATJ: T335 up
- PCBP1: S173 up
- PCM1: S93 up
- PCYT1A: S329 up; S315 up
- PDE8A: S457 up
- PDHA1 (pyruvate dehydrogenase E1 subunit alpha 1): S293 up
- PDS5B: S1383 up
- PFKFB2 (6-phosphofructo-2-kinase/fructose-2,6-biphosphatase 2): S466 up
- PHLDB1: S563 up; S461 up
- PIKFYVE: S1754 up
- PKMYT1: S143 up
- PLCH1: S1307 up
- PLEC: S4386 up
- PLEKHO2: S390 up
- PNISR: S211 up
- POP1: S730 up
- PPIG: S356 up; S687 up
- PPP1R18: S530 up
- PPP1R1B: S45 up
- PRKD2 (protein kinase D2): S197 up
- PRP4K: S277 up
- PRPSAP1: S177 up
- PRRC2B (proline rich coiled-coil 2B): S416 up; S480 up
- PSMA5: S56 up
- PSMC3: S9 up
- PTGES3: S113 up
- PTK2: Y576 up
- RAB11FIP5: S296 up
- RALBP1: S645 up
- RAP1GAP2 (RAP1 GTPase activating protein 2): S507 up
- RAPGEF6 (Rap guanine nucleotide exchange factor 6): S1094 up
- RASAL2: S864 up
- RBM10: S89 up
- RBM14: S643 up
- RBM15: S674 up; S765 up
- RBM26: S127 up
- RBM33: S41 up
- RGPD3: S797 up
- RIPK2: S393 up
- RNF20: S138 up
- RNPEP: S7 up
- ROCK2: S1361 up
- RPL29: S158 up
- RPLP1: S104 up; S101 up
- RPLP2: S102 up
- RPS29: S9 up
- RPS6KA3: T577 up
- RPS6KA4: S745 up
- RPS8: T130 up
- RRM2 (ribonucleotide reductase regulatory subunit M2): S20 up
- SAFB2: S444 up
- SAMD4B: S592 up
- SCAF11: S796 up
- SENP6: S221 up
- SEPTIN9: S85 up
- SIPA1L1: S1127 up
- SLC4A1AP: S82 up
- SLK: S189 up
- SNIP1: S52 up
- SPAG1 (sperm associated antigen 1): S423 up
- SPEN: S1222 up
- SPTBN1 (spectrin beta, non-erythrocytic 1): S2341 up; S2102 up; S2169 up
- SREK1: T363 up
- SSR1 (signal sequence receptor subunit 1): S268 up
- STIM1: S608 up
- STK10: T952 up
- SUGP1: S485 up
- TASOR: T921 up
- TBC1D15: S205 up
- TBC1D25: S506 up
- TBC1D9B: S463 up
- TFPT: S249 up
- THOC2: S1393 up
- TK1: S13 up
- TLE1: S286 up
- TNIK: S769 up
- TNS1: T775 up; S915 up
- TOM1L2: S479 up
- TOP2A: S4 up
- TOP2B: S1375 up
- TRAF1 (TNF receptor associated factor 1): S66 up
- TRIM28: S501 up
- TRIM33: S862 up
- TRIP12: S312 up
- USP24: S1141 up; S1299 up
- USP42 (ubiquitin specific peptidase 42): S75 up
- UTP3: S365 up
- VEPH1: S430 up
- WAC: S64 up
- WRNIP1 (WRN helicase interacting protein 1): S65 up
- YTHDC1: S424 up
- YTHDC2: S1221 up
- ZC3H13: S1208 up
- ZFP36: S186 up
- ZMYND8: S682 up
- ZNF185: S465 up
- ZNF24: S274 up
- ZNF592: S1089 up
- ZNF638: S605 up
- ZNF740: S44 up

Proteins with sites that go down (196):
- A2RUF3: S206 down
- ABCF1: S166 down
- ABI2: S242 down
- ABL2: S620 down
- ACSS2: S30 down
- ADAR: S825 down
- AFF1: S588 down
- AGAP3: S538 down
- AHNAK2: S1112 down
- AKAP12: S612 down
- AKT1S1: T246 down
- AMOTL1: S809 down
- ANKRD17: S1709 down; S1940 down
- API5: S464 down
- ARAF: S186 down
- ARHGEF2: S174 down
- ATAD2: S342 down
- ATRX: S634 down
- BAG6: S973 down
- BAIAP2L1: S281 down; S414 down
- BCAS3: S480 down
- BUB3: S325 down
- CBFA2T2: S409 down
- CCDC137 (coiled-coil domain containing 137): S19 down
- CCDC6: S240 down
- CCDC86 (coiled-coil domain containing 86): S188 down
- CCNT2: S480 down
- CDC25B: S375 down
- CDC42EP4: S292 down
- CDK16: S119 down
- CEP131: S78 down
- CLASP1: S1091 down
- CLASP2: S360 down
- CRTC3: S62 down
- CSPP1: S459 down
- CTNND1: S252 down
- DBNL: S269 down; S275 down
- DCLK1: S32 down
- DDX21: S71 down
- DDX3X: S594 down; S82 down
- DHX16: S160 down
- DLG5: S1021 down
- DNMT1: S1105 down
- DOCK6: S1308 down
- DOCK7: S929 down
- DYNC1H1: S4368 down
- EIF2A: S506 down
- EIF3A: S584 down
- EIF4A3: S12 down
- EIF4EBP1: S65 down; S2 down
- EIF4G1 (eukaryotic translation initiation factor 4 gamma 1): S1147 down
- EIF5B: S164 down
- ELF1 (E74 like ETS transcription factor 1): S187 down
- ENAH (ENAH actin regulator): T489 down; S508 down
- EPB41: S684 down
- FAM120A: T991 down
- FBXO42: S488 down
- FOSL2: S200 down
- FOXK1: S101 down
- FRMD6: S542 down
- GAS2L1: S316 down
- GLYR1: S130 down
- GOLGA2: S37 down
- GSK3A: Y279 down
- H1-3 (H1.3 linker histone, cluster member): T18 down
- H1-4: T18 down
- HAPSTR1: S212 down
- HDAC1: S409 down
- HDLBP: S31 down
- HJURP: S473 down
- HNRNPA3: S14 down; S358 down
- HSP90AB1: S255 down
- ILKAP (ILK associated serine/threonine phosphatase): S13 down
- IRF2BP1: T377 down
- IRS1: S1101 down
- IRS2: S1176 down
- JCAD: S885 down
- JMJD1C: S641 down
- KCNH2: S1137 down
- KIF20A: S878 down
- LARP1B: S60 down
- LARP7: S261 down
- LASP1: T68 down
- LIG1 (DNA ligase 1): T195 down
- LIMA1 (LIM domain and actin binding 1): S15 down
- LMO7: S300 down
- LRRFIP1: S120 down
- MACC1: S74 down
- MAP1B: T1949 down
- MARCKS: S167 down
- MATR3: S188 down
- MFAP1: S116 down; S118 down
- MIS18BP1: T653 down
- MKI67: S1679 down; S357 down; T1193 down
- MLF2: S238 down
- MPHOSPH8: S51 down
- MRE11: S688 down; S689 down
- MREG: S213 down
- MSL1 (MSL complex subunit 1): S126 down
- MTA2: T534 down
- MTFR1L: S238 down
- MVB12B: S309 down
- MYBBP1A: S1290 down
- NACA: S1135 down
- NKAP (NFKB activating protein): S9 down
- NOP2: S732 down
- NPM1 (nucleophosmin 1): S254 down; S260 down
- NRF1: S136 down
- NUCB1: S86 down
- NUCKS1: T179 down
- NUFIP2: S652 down
- NUP160: S1157 down
- ORC2: T226 down
- OSBPL11: S181 down
- PAICS: S27 down
- PAK4 (p21 (RAC1) activated kinase 4): S181 down
- PANK2: S169 down
- PARD3: S174 down
- PARN: S163 down
- PCF11: S777 down
- PDAP1: S178 down
- PDCD11: S926 down
- PEA15: S116 down
- PHF6: S155 down
- PHF8: S1021 down
- PHLDB2: S157 down
- PI4K2A: S462 down
- PKP3: S95 down; S314 down; S238 down
- PNN: S100 down
- POLA2: T130 down
- PPHLN1: S73 down
- PPP1R12A: S445 down
- PPP1R14B: S32 down
- PPP1R35: S52 down
- PPP4R2: T173 down
- PRC1: T481 down
- PRKCD: S299 down
- PRMT2IP: S586 down
- PRR14: S29 down
- PSIP1: T141 down
- PTMS: S5 down
- PTPN14: S642 down
- PWP1: S50 down
- RBM15B: S267 down
- RBM23 (RNA binding motif protein 23): S142 down
- RBM8A: S24 down
- RERE: S1266 down
- REXO4: S15 down
- RIC8A: S502 down
- RNF113A: S84 down; S85 down; S6 down
- RNF169: S247 down
- RNPS1: S266 down
- RRP15: T104 down
- RSF1: S570 down
- RUNX1: S212 down
- S100A11: S5 down
- S100A16: S27 down
- SARM1: S548 down
- SATB2: S39 down
- SCAF1: S548 down
- SEC61B: S17 down
- SERBP1: S330 down; S234 down
- SETD2: T2056 down; S532 down
- SF3B1: T211 down
- SH3RF3: S381 down
- SLAIN2: S366 down
- SMCHD1: S1709 down
- SRGAP3: S874 down
- SSH3 (slingshot protein phosphatase 3): S9 down
- STARD13: S411 down
- SUPT5H: S666 down
- TCF20: S1019 down
- TCOF1: S1378 down; S156 down
- TMPO: S351 down; S306 down
- TNIP1: S442 down
- TOP1: S10 down
- TPX2: S486 down; T369 down
- TRA2B (transformer 2 beta homolog): T201 down
- TRAM1: S365 down
- TRIM56: T442 down
- TTC28: S2398 down
- TTN: S33614 down
- TUSC2: S50 down
- UBR4: S625 down
- USP10: S547 down
- VDAC2: S115 down
- WASL: S430 down
- WIZ: S1134 down
- WWC3: S563 down
- ZBTB7A (zinc finger and BTB domain containing 7A): S526 down
- ZC2HC1A: S292 down
- ZC3H11A: T321 down
- ZCCHC8: S695 down
- ZFP36L2: S490 down
- ZSCAN29: S153 down
- ZSWIM8: S53 down

Proteins with sites that go both ways (37):
- DNTTIP2 (deoxynucleotidyltransferase terminal interacting protein 2): S381 up; T232 down
- TP53BP1 (tumor protein p53 binding protein 1): S630 up; S500 down; S1094 up
- MAP4 (microtubule associated protein 4): S941 down; T521 up; S825 up
- ACIN1 (apoptotic chromatin condensation inducer 1): S561 up; S216 down
- RAI14 (retinoic acid induced 14): T249 down; T249 down; S419 up
- CEP170 (centrosomal protein 170): S446 down; S971 up; S838 down
- THRAP3 (thyroid hormone receptor associated protein 3): T874 down; S408 up; S379 down
- NUCLEOLIN (nucleolin multifunctional protein): S67 up; T121 down; T76 down
- EEF2 (eukaryotic translation elongation factor 2): T54 up; T57 down
- CHAMP1 (chromosome alignment maintaining phosphoprotein 1): S476 down; S214 up
- AHNAK (AHNAK nucleoprotein): T4564 up; S135 down; S41 up; T324 up; S5099 down; S93 down; S210 up; S5763 up
- GIGYF2 (GRB10 interacting GYF protein 2): S30 up; S236 down
- SRRM1 (serine and arginine repetitive matrix 1): S874 down; S560 up; S562 up; S653 down
- PHF3 (PHD finger protein 3): S1925 up; S1898 down
- NOLC1 (nucleolar and coiled-body phosphoprotein 1): S508 down; S397 down; S643 down; S623 up
- CHD4 (chromodomain helicase DNA binding protein 4): S1535 down; S428 up
- ZC3H18 (zinc finger CCCH-type containing 18): S534 down; S868 up; S487 up
- A9Z1X7: S778 up; S547 down
- NUMB (NUMB endocytic adaptor protein): S295 down; S276 up
- SRSF11 (serine and arginine rich splicing factor 11): S207 up; S449 down
- BCLAF1 (BCL2 associated transcription factor 1): S648 down; S268 up
- HUWE1 (HECT, UBA and WWE domain containing E3 ubiquitin protein ligase 1): S3555 down; S1084 up
- RSL1D1 (ribosomal L1 domain containing 1): S392 down; S361 up; S427 up
- SRRM2 (serine/arginine repetitive matrix 2): S1857 down; T2409 up; S297 up; S876 down; S2702 down; T2599 down; T1043 up; S1188 up; S2132 up; S908 down; T903 down; S2449 up; S924 down; S1179 up
- CD2AP (CD2 associated protein): S224 down; S510 up
- NUMBL (NUMB like endocytic adaptor protein): S305 up; S224 down
- LRRFIP2 (LRR binding FLII interacting protein 2): S328 down; S320 up
- RANBP2 (RAN binding protein 2): S1443 down; S3207 up
- HNRNPM (heterogeneous nuclear ribonucleoprotein M): S575 down; S618 up
- PXN (paxillin): Y88 down; S106 up
- LARP1 (La ribonucleoprotein 1, translational regulator): T376 down; S774 up; S1056 down; S517 down; S548 down
- NUMA1 (nuclear mitotic apparatus protein 1): S1225 up; T2055 down; S1862 down
- CDC42EP3 (CDC42 effector protein 3): S108 down; S144 up
- SF3B2 (splicing factor 3b subunit 2): S307 down; S309 up
- RB1 (RB transcriptional corepressor 1): S807 up; S855 down
- LMNB1 (lamin B1): S23 up; S391 down
- FLNA (filamin A): S1533 up; T2599 down

Signature: STAUROSPORINE
